Set: PARK7 KD human GSE17204 sample 2444
Species: Homo sapiens
Database: Enrichr library Gene Perturbations from GEO
Study: GSE17204
Set type: genes differentially expressed after knockdown, knockout, mutation or overexpression of the named gene
Resource: http://www.ncbi.nlm.nih.gov/geo/

Up-regulated or higher (319):
AAK1, ABCA12, ADAMTS5, ADGRB3, ADGRL3, ADM, ALDH8A1, AMY2B, ANK2, ANKRD36, ANKRD36B, ANO3, AQP1, ARHGAP19, ARL4C, ASCL1, ASF1B, ATAT1, ATF1, AUNIP, AURKB, B3GALT2, BHLHE40, BRCA1, BRCA2,
BRIP1, C8orf33, CA10, CACNA1D, CALCB, CAMK1D, CAMK2B, CAMTA1, CASP3, CCNA2, CCNB1, CCNE2, CDC25A, CDC42, CDC45, CDC6, CDC7, CDK6, CEBPB, CENPN, CENPQ, CENPS, CHAC1, CHAF1A, CHEK1,
CHML, CLCN3, CNTN6, COXFA4L2, CREM, CRYBA2, DACH1, DDX6, DENND1B, DENND2A, DENND4A, DEPDC1, DET1, DGKB, DGKI, DHCR24, DHFR, DHRS2, DKFZP564C152, DLG2, DNA2, DNAAF5, DPY19L2P2, DRC9, DSE,
DSN1, DTL, E2F8, ECT2, ELOVL2, ENDOD1, ENDOG, ENOX1, ENPP2, EPAS1, ERBB4, ETS2, EXOSC8, EYA1, FANCC, FAT4, FEN1, FILIP1L, FIS1, FJX1, FLRT3, FOXD1, FUT9, FXYD7, G0S2,
GABPB1-IT1, GALNT12, GALNT6, GAS1, GINS2, GINS3, GNAS, GNG3, GPC3, GPR22, GPRASP3, GRIA2, GRIA4, GRM8, GTSE1, GUCY1B1, H1-3, H1-4, H1-5, H2AC11, H2AC13, H2AC14, H2AC15, H2AC16, H2AC17,
H2AC19, H2AC6, H2AC8, H2BC10, H2BC12, H2BC12L, H2BC14, H2BC21, H2BC4, H2BC6, H2BC7, H2BC8, H2BC9, H3C1, H3C10, H3C11, H3C3, H4C5, HACD2, HAND1, HEY1, HGF, HIRIP3, HPGD, HRK,
HSD17B12, HSPA2, IDI1, IL7, IRS1, ISG15, JUN, KCNB1, KCNJ12, KCNMA1, KIAA1549L, KIF11, KIF15, KIF18A, KIF2C, KIF4A, KIT, KLF11, KLRA1P, KLRG1, KRT19, LACTB2, LAMA3, LBR, LHFPL6,
LINC00342, LMNB1, LOC100287590, LOC100506076, LPAR1, LRCH1, LRRN3, LRRTM2, LRRTM4, MAFB, MAGEC1, MANEA, MAP3K5, MCAM, MCM2, MCM4, MCM5, MCMBP, MGP, MIS18BP1, NAP1L3, NASP, NCAM2, NCAPH, NDC80,
NDST3, NECTIN3, NEDD4, NEK1, NELL1, NEMP1, NFYB, NKAIN1, NLGN4X, NR3C1, NRGN, NRP1, NSMCE4A, NSUN6, NTNG1, OIP5, OXTR, PAPSS2, PCF11, PDLIM3, PDZRN3, PID1, PIK3R1, PKIA, PKP4,
PLGLB1, PLK4, PLXNC1, PMAIP1, POLA1, POU3F2, PPP1R3C, PRO2964, PTBP2, RCBTB2, RDX, REEP1, RGS4, RHOB, RIDA, RMI1, RNF32, RPA3, RPAP2, RXYLT1, SCAI, SCN9A, SHC3, SHCBP1, SIK1,
SKA1, SLC18A2, SLC18A3, SLC1A4, SLC27A2, SLC35E2A, SLC47A1, SLC7A11, SLC7A5, SLIT2, SLITRK5, SORBS2, SPC25, SPOCK3, SREK1IP1, SRR, ST6GALNAC5, STAG1, STMN4, SUSD5, SUV39H2, SYBU, SYT17, TACC2, TENM3,
TENT5A, TEX15, TFDP1, TIPIN, TLN2, TLX3, TMEM87A, TMPO, TPM1, TRIM29, TSPAN7, TUBD1, TXNIP, UBXN8, UPF3B, VAX2, VEGFA, VLDLR, VRK1, VSIG10, WEE1, YEATS4, YWHAH, ZBED8, ZMAT4,
ZNF107, ZNF135, ZNF141, ZNF217, ZNF257, ZNF271P, ZNF273, ZNF302, ZNF430, ZNF492, ZNF493, ZNF529, ZNF571, ZNF675, ZNF682, ZNF695, ZNF804A, ZWILCH, ZWINT

Down-regulated or lower (281):
ABAT, ABCC10, ABCD2, ABCG1, ABT1, ADA, ADAM12, ADAMTS3, ADD3, ADGRG2, ALDH18A1, ANXA2, ANXA6, ASB1, ASIC1, ATP1A3, ATP1B1, ATXN7L3B, BACH2, BAG3, BLVRB, BPGM, BSG, C19orf53, C1QTNF1,
C5orf15, C7, CACNA2D2, CACNG1, CALCOCO2, CALR, CAPNS1, CCDC33, CCDC92, CD46, CDH11, CDK18, CDK19, CDKN1A, CDS2, CHFR, CHRM3, CHST11, CHST7, CMAHP, COL4A1, COLEC11, COX10, CPEB1, CRABP1,
CTSB, CXCR4, CYP2J2, CYP51A1, CYTL1, DBNDD1, DDIT3, DENND1A, DENND1C, DESI2, DFFA, DKFZP434C153, DKK1, DKK2, DLD, DPYD, DPYSL3, DUSP4, DZIP1, EEF1AKMT3, EFNB2, EHD4, EI24, EPB41L5, EPHX2,
ERO1A, ERO1B, ESRRG, ETV4, F2R, FAH, FAM30A, FEZ1, FHOD1, FHOD3, FLNA, FZD7, GABARAPL1, GABARAPL3, GALT, GAREM1, GCH1, GDF10, GDF15, GLRX, GLYR1, GNE, GNG11, GNG12, GORASP1,
GPM6B, GPR37, GRAMD1C, GRM7, HEBP2, HOXD10, HOXD11, HOXD4, HS3ST2, HTR2B, HYAL3, IER5, IGFBP4, IL12A, INA, IQGAP1, IRF6, IRS2, ISYNA1, ITFG1, ITM2A, KCMF1, KCTD13, KIF3B, KYAT3,
LAMA5, LAMC1, LAMP5, LBH, LGALS3, LGR5, LIMA1, LRP10, LRP4, LSAMP, LYRM4, MATN3, MEAF6, MEIS3P1, MFN1, MGLL, MMP2, MRPL3, MRPL58, MSRB2, MTCL1, MYO5C, NAV2, NEFH, NEFM,
NEUROG2, NID1, NOC2L, NOTCH2, NOX3, NPC2, NPTX2, NPY, NRCAM, NRTN, NTM, NTS, OPN3, OSBPL3, PACSIN3, PALM2AKAP2, PARK7, PBX1, PCDHA1, PDE4B, PDE8A, PDGFRA, PDLIM5, PDZK1, PFKM,
PGAP6, PHF10, PLAT, PLEKHA6, PLP2, PLPP3, POPDC2, PPFIBP1, PPIC, PRKAB1, PRNP, PRSS12, PRSS2, PRSS3, PTBP1, PTN, PTPN4, PXDN, PYGL, QDPR, QPRT, RAB21, RAB5C, RAF1, RAI2,
RALB, RASA4CP, RET, RFK, RFPL1S, RFX3, RGS13, RHBDF2, RHOQ, RIT2, RNASET2, RNF114, SCG5, SCRG1, SEC11A, SEMA3C, SEPTIN6, SERINC1, SERPINI1, SFXN1, SGK1, SH3BP4, SH3TC1, SHB, SHFL,
SLC27A6, SLC39A4, SLCO4A1, SNAP23, SOHLH2, SORL1, SPOCK1, SPOUT1, SPRY1, SPRY2, SREBF1, ST3GAL6, STEAP3, STRA6, STXBP1, STYXL1, SYNPO, TCFL5, TENM4, TFB1M, TFPI2, TGFB1I1, TIGAR, TIPARP, TMC6,
TMEM123, TMEM14A, TMEM248, TMEM43, TMEM50B, TMEM9B, TNFAIP6, TNFRSF10B, TNS3, TOM1L1, TPBG, TRAF5, TRAM2, TRIL, TRIM36, TRIM9, TRMT2B, TYRO3, UBE2Z, USP18, VIP, WIPF1, WIPI1, WLS, YPEL5,
ZCCHC24, ZMAT3, ZMAT5, ZNF226, ZNF268, ZNRD2
